# CPC014 MCF7 6H-a3145-10.0

Organism: Homo sapiens
Source: Enrichr library LINCS L1000 Chem Pert
Set type: genes differentially expressed after treatment with a drug or compound
Resource: https://clue.io/

Up-regulated or higher (5):
CCDC30, ALMS1, BNIP3L, PRPH, ITGA8

Down-regulated or lower (9):
TUBB6 NUSAP1 BECN1 IQGAP1 HNRNPH2 PLXND1 CDH4 ICAM3 KIFBP
